# Post-Translational Exon Skipping Cutll1 P5091 GSE139620 1

Organism: Homo sapiens
Source: Enrichr library RNAseq Automatic GEO Signatures Human
Set type: genes differentially expressed between conditions of a GEO RNA-seq study

Up-regulated or higher (250):
CEACAM1, STOX2, ANKDD1A, CASP7, C22orf23, NLRP1, TUBB2A, FBN1, TACC2, MICAL2, CPNE2, CAPN2, LMNA, MICALL1, TMEM63A, ADGRE5, PHLDB1, BTG2, ID1, CLSTN3, COL6A1, MDK, VIM, KRTAP5-1, TEAD3,
TNFSF10, ADORA2B, MYO15B, PLOD3, YPEL4, DNAJB5, CUEDC1, RP11-640M9.4, IL17RD, GBP2, EPB41L1, ID2, KIFC3, PLEKHH1, CH17-78J1.1, NKG7, TRAF1, SACK1A, QPRT, ITPKA, LGALS3, PTPRH, PHLDA1, LIMK1, MT2A,
TPSAB1, TMEM120B, CAPG, TUBA1A, NPTX1, SHC4, PHF24, SFXN3, SYT11, CLIC6, CD9, TIPE1, ANXA4, LRP1, ATP2B2, LSAMP, NRIP3, LFNG, NYNRIN, SERPINE1, SLC5A3, EPHX1, DNAH17, CACNB3, ADAM19,
SLC22A17, TMPRSS13, HPCAL4, TRIB2, SLFN12, ARL14EPL, S100A10, SLC30A1, SH3PXD2A, SNPH, PPP2R5B, LGALS1, IFI44, SLC26A11, MLLT11, GNG4, AHNAK, S100A6, RP5-1187M17.10, CLSTN2, AC093616.4, IL2RB, TBX18, IQGAP3, CAST,
ACSF2, TRO, NXF1, ABHD4, TUBB4A, GOLM1, LATS2, CKS2, CD58, CREB5, L1CAM, SHISA9, COL22A1, CD93, MEX3A, KRT80, PGF, LSP1, DNM1, GZMB, TRAV1-1, CLIC1, HMGCS1, SNX9, MYL6,
TAGAP, ARRDC3, MYEF2, DNAJB4, CLU, TYRO3, NEURL1B, BMP1, ARL6IP1, NDRG1, ELK3, ARMCX3, KCNN4, SNX33, GABARAPL1, HGSNAT, TP53INP1, UNC119, CD68, SHC3, PARVG, ZYX, ASAP3, LDLRAP1, KRTAP5-2,
AKR1C7P, POLR2A, OBSL1, TUBB2B, KLF10, PLAU, DOK2, CTNNA1, SLC45A3, TRPM4, FLVCR2, TRPV2, CD84, TCN2, HELZ2, MXRA7, GPNMB, PRRG4, HEXIM1, VMP1, COL5A3, GGT1, DUSP16, MX1, EIF2AK3,
CBR3, SCARB2, IL10RA, GBP1, OLAH, SMTN, SYNJ2, S100A4, VANGL2, TPM4, GDF10, TMEM71, RAB13, IQCN, PON2, EMP3, CD8A, CD44, RAB30, APOBEC3B, C3AR1, ATP9A, SCAMP5, FXYD6, TIMP1,
MPZ, SERPINB8, CPT1A, APOL1, ISG20, OLFM2, KIAA1549, ARHGEF40, CHST15, TUBB6, CREB3L3, NDRG2, ARVCF, HR, SPTB, XKR3, TNFRSF12A, RPS6KL1, ENC1, ATXN1, FSCN1, CD52, C1orf94, STX3, PLB1,
ECM1, GSTM3, MAMLD1, PLCD3, SLC6A8, ERBB3, ANXA2, HSPH1, CDC20, MCAM, ACADVL, TMEM184B, DUSP8, ATP2B4, MYRF, NQO1, LDLR, KIAA1671, DOK4, FLNC, NRBP1, NRP1, ENPP1, GEM, FLNA

Down-regulated or lower (250):
SLC1A4, ESRP1, NKD2, SLC7A3, CMSS1, XPOT, MTHFD2, HS3ST3B1, AIMP2, CAMKMT, TREML2, MARS1, IGFLR1, SESN2, SH3GL3, H2AC20, OSBPL6, ASS1, HDAC9, IGLL1, GART, SPOCK1, RP11-705C15.2, IGFBP2, PTCRA,
RANGRF, GK, RGS16, GNL3, CDC45, PTPN6, ARHGEF10, TSEN15, RPP40, MTHFD1L, MIA2, CLDN1, FARSB, STK32B, OR10R2, IARS1, RANBP1, RGPD3, YBX3, SOBP, SRM, TTC27, TXLNA, MID1IP1, PAICS,
VAV3, ATP1A3, SH3RF3, SARS1, PCK2, CBS, THG1L, COPS3, INPP5D, MFAP4, DENND2D, ERN1, NEDD1, LRATD2, MYC, NBN, RNASEH2B, TCF7, TRBV7-2, ABAT, HHIP, NOLC1, CEACAM21, EDA, NDUFAF2,
SLC7A1, EXOSC5, GMEB2, FAM120AOS, IKZF3, IRX3, GDAP1, ITK, MND1, TSC22D3, ING5, SLC6A9, HADH, C1QBP, CD1B, DPP4, DNAJA3, AFF2, GNAO1, IL4, KIF3A, TM6SF1, HEY2, LARS1, SIT1,
HK2, GAS2, DHTKD1, CHI3L2, BCKDHB, GMDS, ALPK2, PLCL1, SLA, UCP1, H1-0, HERPUD1, SHMT2, ASL, RPF2, LYST, SELL, EPB41L5, VARS1, PAQR4, SOX5, SH2D1A, ADAMTS17, TADA2A, SLC1A5,
BCKDHA, POLD2, TRBC2, SPNS3, TRAF3IP2, LANCL2, HNRNPLL, C1orf226, H1-2, BDH1, LETM1, RBBP8, SRD5A3, ASNS, GARS1, ELAVL4, TBC1D16, CCNI2, ALDH6A1, LRPPRC, DUT, GCDH, CTH, EEF1E1, TUFM,
GAB2, PSPH, PSAT1, UTP18, APBB1IP, RAPGEF5, PGM1, RGMB, EXO1, RBM3, ENDOD1, RAP1GDS1, CD1E, RSL1D1, WARS1, TNIK, HSD17B8, PLCH1, BZW2, NUCLEOLIN, HAX1, MTO1, EPRS1, NECTIN3, EIF4EBP1,
HSPA9, SNHG32, IRS1, CLMB, RFXANK, CCNB1IP1, MTHFD1, KLF15, MTFP1, ITGA1, PPP1R3B, GATA3, CTSG, PDK1, VLDLR, PELI1, MYO1B, LEF1, IRAG2, MMP8, NOTCH3, DCLK3, GFI1, CHAC1, POLR3C,
TRAP1, FAF1, GDAP1L1, SSRP1, PRR3, GRB10, LMO2, P2RY8, TSPAN5, DDIT4, EIF3C, PYCR1, BCL7A, LAIR1, PFAS, PER2, PVRIG, BAMBI, ARPP21, RAB3GAP1, DNTT, IPO4, WDR76, GRAP2, CHST2,
INHBE, UFSP2, ETS1, TUBE1, CFTR, SLC43A1, RAP1GAP2, TXN2, SIAH2, JPH1, EPHX2, TRBV9, PER1, IRF2BP2, PDE2A, TRIB3, EXD3, MCCC1, SLC29A1, PHGDH, ITGA4, RGPD1, ALDH2, YARS1, SARS2

Study: GSE139620
